dicycloverine-1902
Homo sapiens, Harmonizome dataset CMAP Signatures of Differentially Expressed Genes for Small Molecules

Set type: small molecule perturbation
Association: gene-small molecule associations by differential expression of gene following small molecule perturbation
Measurement: gene expression by microarray

Increased expression (100):
PTGS2, KLF5, EID1, KIAA1549L, HNRNPH1, MYL10, KRIT1, SMG7, DLGAP4, ARVCF, ATP5MG, WWP1, ELOC, ARTN, STXBP3, SEC23B, IFIT2, SAT1, PCYT1B, ZBTB39, KTN1, EGLN2, FSCN1, PTPRF, ZNF710,
PDK3, LOC647070, B4GALNT1, BLZF1, LRRC61, EFNA1, FDX1, TPT1, SOS1, LRP12, MBD3, KLHL21, ATP13A3, DEGS1, CRCP, ING4, RPL7, CXCL3, MCTP2, ICAM1, DNAJB9, CTH, KDM5A, KPNA2, EI24,
RPRD1A, INHBA, SLC7A11, RHOQ, STAG2, TMED7, SLC17A7, BMP2K, SP3, DUS2, YIPF6, HNRNPUL1, PKIG, CD24, OASL, SMIM8, LIN7C, YIPF4, H2AC11, SDHAF3, EGR1, HERPUD1, SEZ6L, DLK2, SIN3B,
PTP4A1, TSC22D2, ST20, ZNF652, ATF2, EHHADH, VPS33B, CD55, SMC5, CDH6, MECP2, YRDC, KPTN, GLS, CD70, PLSCR1, PPP1CB, VEZF1, IGFBP5, WDR82, MCFD2, ZMAT3, CCDC88A, CHD9, CLN8

Decreased expression (98):
TMEM230, OXA1L, PAAF1, GRPR, HMGCL, SARS1, TUSC2, ZFHX4, ARHGAP45, NVL, TWSG1, ASAP1-IT1, EMC9, GSTZ1, NAGA, MPV17, POU2F1, PARG, SMYD5, TNNT1, TTC1, VPS35L, CEP85, ELP3, MYO19,
BRIX1, GMPPB, EPN3, SLC35C1, PSAT1, GOT1, ERCC3, DPH2, LAS1L, ZNF32, RAB17, TRPC4AP, TRAPPC12, GTF2H4, PAF1, HRAS, DHX16, TICAM1, RBMS3, FAM174C, CHST11, TIMM10B, AARSD1, DBF4, FDXR,
PRPH, KCNN1, MPDU1, DDIT3, SLC12A9, PPP1R13B, CCNT1, GPR87, HMBOX1, PCDHGB5, C6orf47, RPL23AP32, PUS7L, ARHGEF28, ZKSCAN3, HOXB13, MAP3K14, ZFP30, SETD1B, PPP4C, DLL3, SEMA3A, MAP3K6, GPR27, ARAF,
PGM3, SF3B5, ZSCAN9, LRRC20, S100A6, TRAIP, USP5, MTARC1, ZNHIT2, ZNF211, GBA1LP, TRIM21, DRG1, KRT86, BARD1, KLHL26, RAMP1, ZNF580, SEZ6L2, AP1B1, CBR1, ZC3H3, MPP3
